Organism: Homo sapiens
Source: Harmonizome dataset NIBR DRUG-seq U2OS MoA Box Gene Expression Profiles
Set type: drug perturbation
Association: gene-drug perturbation associations by differential expression of gene following drug perturbation
Measurement: gene expression by RNA-seq

Increased expression (127):
HSPA1A HMOX1 EIF4EBP1 FTL FTH1 BEST1 HSPA8 RPL36 SLC3A2 TMSB10 PHGDH SLC1A5 RPS27 RPL18 RPL35 RPL37 RPS29 RPLP2 PYCR1 NUPR1 RPS21 RPS10 RPS15 RPL38 RPL18A
ATF4 CHAC1 RPL27A DDIT4 RPLP1 RPS18 SQSTM1 RPS19 RPL13A SERF2 MT1E FKBP9 RPL34 UPP1 RPS17 C19orf33 TRIB3 TRIM16 RPS5 HSPB1 RPL19 IL18 PCK2 CLU UBB
RPL28 UBA52 PFDN5 RPL31 RPS3 GDF15 RPL37A VPS28 ZNHIT1 RPS16 CRYAB VGF SUN3 METRN MRPL13 MRPL52 RPL8 BLVRB NDUFA3 RPS15A UBC RPL26 RPL41 NQO1 ATP6V0B
CST3 FAU COX6B1 TMEM9 MANBAL RPS12 FES RPL27 C12orf57 SHMT2 RPS13 MZT2B TMEM219 RPS26 HAX1 LY6E RPL29 PHPT1 RPL15 COX8A PRDX5 NAA38 RPS11 ROMO1 SNRPD2
DNAJA1 CEBPB SERPINH1 RPL35A SPANXB1 NNMT LARP6 CISD3 ELOB ITPA RPS24 TMEM258 BUD23 TIMP1 RPS27A MZT2A C19orf81 HDAC5 RSL24D1 RPS7 ERI3 KLHDC7B SPCS1 SSR4 SERPINE1
UQCR10 MRPL40

Decreased expression (38):
CXCL14, NFKBIA, LRRC37B, PMEPA1, FASN, RRM2, TPM1, SMIM29, MARCKSL1, PPM1G, MYL6, TNS3, MEPCE, CANT1, CMTM3, TUBB, PABPC4, JPT1, BMP4, SMAD7, TGM2, ZBTB22, CBX2, YWHAQ, TUBB4B,
ZNF740, MN1, SCD, RBPJ, ADAM19, MCM3, MRPL49, CCDC102A, UBAP2, MAGED1, NONO, EDN2, CNOT6

Gene set: BC-32-DI69_10uM
Dose=10uM, 7-(4-Chlorophenyl)-6-isopropyl-2,3-dihydro-1H-1-aza-4,5-dioxa-phenanthren-8-one targeting TRPV1 (Novartis, 16749811)
Link: https://pubchem.ncbi.nlm.nih.gov/compound/16749811
